# GSE242555_1_v_0_fn3k_human

Organism: Homo sapiens
Source: Harmonizome dataset RummaGEO Gene Perturbation Signatures
Set type: gene perturbation
Association: gene-gene perturbation associations by differential expression of genes across RNA-seq samples from NCBI GEO
Measurement: gene expression by RNA-seq

hepg2 cells wt sample liver cell line vs hepg2 cells fn3k ko sample liver cell line (RummaGEO, )

Increased expression (1357):
A1CF, AAMDC, ABCA1, ABCB10, ABCB8, ABCC2, ABCG2, ABHD12, ABHD18, ABHD3, ABHD4, ABRACL, ACAA1, ACACA, ACADS, ACD, ACIN1, ACLY, ACO1, ACOT1, ACOT13, ACOT2, ACOX1, ACOX2, ACP5,
ACSL4, ACSS2, ACSS3, ACTG1, ACTN1, ACTR1A, ACTR2, ACY1, ADAMTS2, ADAMTS4, ADAMTSL4, ADARB1, ADCK1, ADH5, ADI1, ADIPOR2, ADM, AFAP1, AFF1, AGPAT1, AGR2, AHI1, AHNAK, AIF1, AIFM1,
AJUBA, AK1, AKIRIN1, AKR1B10, AKR1C1, AKR1C2, ALAD, ALAS1, ALDH1A1, ALDH1B1, ALDH5A1, ALDH7A1, ALDH8A1, ALDH9A1, ALDOC, ALKBH6, ALOX15B, AMACR, AMBP, AMDHD1, ANGPTL3, ANKRD42-DT, ANO10, ANO8, ANXA11,
ANXA2, ANXA6, ANXA7, AOX1, AP1B1, AP1G2, AP1M1, AP1M2, AP1S1, AP4S1, AP5M1, APEH, APEX2, API5, APOA1, APOA2, APOA4, APOA5, APOB, APOBEC3C, APOC3, APOE, APOF, APOL1, APOL2,
APOM, AQP11, ARAP1, ARCN1, ARF3, ARHGAP1, ARHGAP27, ARHGAP42, ARHGEF26, ARHGEF3, ARHGEF40, ARHGEF9, ARL6IP5, ARMCX3, ARPC1A, ARPC1B, ART4, ASAH1, ASAP3, ASH2L, ASPH, ASRGL1, ATL1, ATOX1, ATP2B4,
ATP5MC1, ATP6V0A1, ATP6V0D1, ATP6V0E1, ATP6V1A, ATP6V1E1, ATP8B3, ATP9A, B2M, B3GAT3, B4GALNT1, B4GALT5, B4GAT1, BAG2, BAIAP2, BAZ1A, BBS2, BBS9, BCAP29, BCAS1, BCAS4, BCL11B, BDH1, BDH2, BDKRB1,
BEX2, BEX3, BHLHE40, BICD2, BICDL1, BLCAP, BLVRB, BMP1, BOK, BPHL, BRMS1L, BSDC1, BTBD10, BTG3, C11orf71, C12orf75, C14orf119, C14orf93, C19orf12, C19orf33, C1R, C1S, C8G, CACNA2D3, CALM1,
CALM3, CALU, CAMK2D, CAP1, CARS2, CASP6, CASP7, CBR1, CBR4, CBX1, CCDC51, CCHCR1, CCL20, CCND1, CCR6, CCR7, CCS, CD19, CD248, CD276, CD63, CD68, CD7, CD9, CD99,
CDA, CDC42BPG, CDC42EP2, CDC6, CDHR5, CDK5, CDO1, CDPF1, CEP131, CEP250, CERCAM, CES1, CES2, CES3, CETN2, CFAP100, CFDP1, CFI, CFL2, CGREF1, CHD3, CHD8, CHEK2, CHORDC1, CHST9,
CIB1, CIDEB, CIDEC, CITED2, CKB, CLCN5, CLCN6, CLDN3, CLDN4, CLDN6, CLIC1, CLIC3, CLMB, CLSPN, CLTC, CLU, CMPK1, CMPK2, CNN3, CNNM1, CNRIP1, CNTROB, COA3, COCH, COG6,
COLGALT1, COPB2, COQ2, COQ6, CORO1C, CORO2B, COTL1, COX18, COX6B1, COX7A2, CP, CPA4, CPNE1, CPPED1, CPQ, CPT2, CPVL, CPZ, CRACD, CROT, CRYBG2, CRYL1, CSF1, CSRP1, CST3,
CSTB, CTSA, CTSD, CTTN, CXCL8, CYB5A, CYB5B, CYB5R3, CYGB, CYP17A1, CYP19A1, CYP1A1, CYP24A1, CYP27A1, CYP2C18, CYP2C9, CYP2J2, CYP2S1, CYP3A5, CYP4F2, CYP51A1, CYP8B1, DAB2, DAD1, DBI,
DBN1, DCAF11, DCAF6, DCLRE1B, DDAH2, DDC, DDX19A, DECR1, DENND4A, DERA, DGAT1, DGAT2, DGKA, DHCR24, DHCR7, DHFR, DHRS1, DHRS2, DHRS4, DHRS4L2, DIAPH1, DIDO1, DIS3L2, DKK1, DKK4,
DLGAP4, DLK1, DMTN, DMXL2, DNAJC7, DNMT3B, DOK4, DPEP1, DPYS, DPYSL2, DQX1, DSN1, DST, DTD2, DTNA, DTNB, DUS2, DUSP10, DUSP13A, DUSP19, DUSP3, DUSP6, DUSP8, DYNC1H1, DZIP1,
EAPP, ECH1, ECHDC1, ECHS1, ECI2, EFCAB12, EFHD2, EFTUD2, EGFL7, EGFLAM, EHD1, EHHADH, EID1, EIF4E2, EIF4E3, ELF3, ELOVL1, ELOVL5, ELOVL6, ENDOD1, ENG, ENO3, ENPP2, ENTPD4, ENTPD5,
EPAS1, EPB41L1, EPHX1, EPPK1, EPS8L3, ERAP2, ERG28, ERMP1, ERO1A, ERV3-1, ESPNL, ETNK1, ETNPPL, EXOC2, EZR, F11R, F2R, F5, FABP1, FADS2, FADS6, FAM110A, FAM111A, FAM111B, FAM114A1,
FAM162A, FAM167B, FAM177A1, FAM43B, FASN, FBF1, FBLN1, FBLN5, FBXL2, FBXO2, FBXO33, FBXO44, FBXO6, FCGRT, FCHO1, FCHO2, FDFT1, FDPS, FGD3, FGL1, FHIP2B, FHOD1, FITM1, FKBP10, FMNL1,
FMO5, FNDC10, FNIP2, FOS, FOXA1, FOXN2, FRZB, FSCN1, FTCD, FUCA1, FUS, FUT8, FXYD2, FZD7, FZR1, G2E3, GAA, GADD45B, GAL3ST1, GALK1, GALNT1, GALNT11, GALT, GBA1, GBP2,
GCLM, GCNT2, GCNT3, GDA, GEMIN2, GFRA3, GGH, GGT1, GINS1, GIPC2, GJB1, GJD3, GK, GLDC, GLMP, GLO1, GLRX, GLYAT, GM2A, GMNN, GNAI3, GNAL, GNE, GNPDA1, GNPTAB,
GOLGA1, GPC1, GPC3, GPD1, GPR35, GPRC5A, GPSM1, GPX2, GPX3, GRHPR, GRID1, GRIN2D, GRN, GSN, GSTA1, GSTM3, GSTM4, GSTO1, GTF3C1, H1-2, H2AC11, H2BC12, H2BC21, H3C7, HABP2,
HACD3, HACE1, HADHB, HAGH, HAND1, HAT1, HAUS4, HCFC1R1, HDAC1, HDAC11, HDHD3, HEATR5A, HEATR6, HECTD1, HELLS, HEPHL1, HES6, HEXB, HEXIM1, HGD, HGSNAT, HIBADH, HIBCH, HIGD1A, HMGCR,
HMGCS1, HMGCS2, HMGN3, HMOX1, HNRNPH2, HNRNPR, HOMEZ, HOOK3, HPD, HPGD, HPR, HPS5, HPX, HRCT1, HS1BP3, HSD17B12, HSD17B4, HSD17B6, HSD17B7, HSDL1, HSH2D, HSPA1A, HSPA1B, HSPA4, HSPB1,
HYCC1, IAH1, ICAM1, ICMT, ICOSLG, ID1, ID3, IDH1, IDH2, IDI1, IDS, IER5L, IFI30, IFI35, IFI6, IFITM3, IFNAR1, IFT25, IGFBP2, IGFBP6, IGSF1, IL17RE, IL21R, IL27RA, IL32,
ILK, INHBB, INO80C, INSIG1, IQGAP1, IQGAP2, IRF1, IRF9, IRGQ, ISM2, ITGA3, ITGAL, ITGAV, ITGB1BP1, ITGB3, ITIH1, ITM2B, JAML, JPT1, JUN, JUP, KBTBD7, KCTD14, KDELR3, KDM2B,
KHNYN, KIAA0513, KIAA0930, KIAA1191, KIAA1217, KIFBP, KLB, KLF11, KLF6, KLHL13, KLHL42, KNG1, KPNA3, KRT13, KRT19, KRT38, KRT8, KRTAP3-1, KYNU, LAD1, LAMB1, LAPTM4A, LARP4, LASP1, LCAT,
LCE1F, LCN15, LDAH, LDHA, LDHD, LDLR, LEPROT, LEPROTL1, LGALS1, LGALS3, LGALS3BP, LIME1, LIMK1, LIN28B, LIN7A, LIPG, LIPH, LLGL1, LMBR1, LMNA, LMTK3, LOC102724428, LOC107987479, LONP2, LONRF1,
LOX, LOXL2, LPAR5, LPCAT1, LPCAT2, LPCAT3, LPGAT1, LPIN1, LPP, LRCH4, LRG1, LRGUK, LRRC45, LRRC8A, LRRN4, LY6E, LYZ, MAF, MAFB, MAGED1, MAGED2, MAGED4, MAGIX, MAN1B1, MANEA,
MAP1S, MAP2K3, MAP4, MAP4K2, MAP4K5, MAPK3, MAPK7, MAPRE2, MARCHF2, MARCKS, MARCKSL1, MASP1, MASP2, MASTL, MAT1A, MBL2, MCC, MCM3, MCM5, MCM6, MCU, MDC1, MDH1, MDP1, MED20,
MED24, MEGF9, MEIS2, MELTF, MEP1A, MEX3B, MFGE8, MGME1, MGST1, MGST3, MICA, MICAL2, MICB, MID1IP1, MIPOL1, MMAB, MMD, MOGAT3, MOSPD1, MOSPD3, MOV10, MPC1, MPZL1, MRPL14, MRPL17,
MRPL35, MRPL41, MRPL52, MSANTD3, MSH6, MSMO1, MT1A, MT1E, MT1F, MT1G, MT1X, MT2A, MTARC1, MTCH2, MTCL1, MUSK, MVD, MVK, MVP, MXD4, MYB, MYCBP2, MYL12A, MYL12B, MYL6,
MYL9, MYO18A, MYO1A, MYO1B, MYO1D, MYO1G, MYO7A, MYRIP, NAA80, NAALADL1, NADK2, NAGK, NANOS3, NAPEPLD, NAT16, NAT8, NBEAL1, NCBP2, NCEH1, NCMAP, NDFIP1, NDRG2, NDRG3, NDRG4, NDUFA2,
NDUFA6, NDUFAF1, NDUFB4, NDUFB8, NDUFC2, NDUFC2-KCTD14, NDUFS5, NECTIN2, NEDD4, NEDD8, NEK6, NES, NETO2, NEURL3, NFKB2, NFKBIA, NFKBIZ, NFS1, NFYA, NGDN, NHLRC3, NIBAN2, NINJ2, NMT1, NOP9,
NPC1L1, NPC2, NPM2, NQO1, NQO2, NR0B2, NR1I2, NR6A1, NREP, NRSN2, NSDHL, NSFL1C, NSMF, NT5C2, NT5DC1, NT5E, NUBPL, NUDT19, NUDT8, NUP214, OLFML3, ONECUT2, OPTN, OR10Z1, OR2I1,
OR7C1, ORAI1, ORAI3, ORMDL3, OSGIN1, OST4, OSTF1, P2RY8, P3H3, P4HA2, PACS1, PAEP, PAIP2B, PALM2AKAP2, PALM3, PANK3, PANX2, PAOX, PAQR8, PAQR9, PARP1, PARP2, PBXIP1, PCDHA8, PCDHB2,
PCDHGB1, PCK1, PCK2, PCNA, PCOLCE, PCOLCE2, PCSK1N, PCSK9, PCYOX1, PCYOX1L, PCYT1B, PDCD6IP, PDHB, PDHX, PDIA5, PDLIM5, PDXDC1, PDZK1IP1, PEA15, PECR, PELO, PER3, PERP, PEX13, PEX3,
PFKFB1, PFKFB4, PFKL, PFN2, PGA5, PGF, PGLYRP2, PGRMC1, PHB1, PHEX, PHF1, PHF3, PHLDB1, PHLDB2, PHYH, PHYHD1, PI4K2A, PIAS3, PIGH, PIGT, PIK3AP1, PIK3IP1, PIK3R3, PIP4K2A, PIP4K2C,
PIR, PITRM1, PKIB, PKLR, PKM, PLA2G12B, PLA2G1B, PLAU, PLAUR, PLBD2, PLCB3, PLCG1, PLCH1, PLCH2, PLCXD1, PLEKHA6, PLEKHB2, PLG, PLIN2, PLIN3, PLLP, PLOD1, PLPP6, PLPPR2, PLS3,
PLTP, PLXNA2, PLXNA3, PM20D2, PNLIPRP2, PNPLA3, PNPO, PODXL2, POFUT3, POFUT4, POLH, POLR2A, POLR2C, POMC, POMT1, POTEF, PPARD, PPDPF, PPFIBP2, PPIAP60, PPP1CB, PPP1R3E, PPP1R7, PPP1R9B, PPP2R5B,
PPP2R5D, PPP6R2, PPY, PRAP1, PRDX1, PRDX5, PRIM2, PRKAR1A, PRNP, PROS1, PROZ, PRR13, PRR36, PRRG1, PRUNE2, PRXL2A, PSG8, PSMA6, PSMB1, PSMB4, PSMB5, PSMC2, PSMC4, PSMD1, PSMD11,
PSMD14, PSMD3, PSME1, PSME2, PSPC1, PTGDR2, PTGR1, PTPN21, PTPRN2, PYGB, PYM1, QDPR, QPCT, QPRT, RAB10, RAB11A, RAB13, RAB18, RAB1A, RAB26, RAB29, RAB3B, RAB5B, RAB5C, RAB5IF,
RABAC1, RABGAP1L, RABGGTA, RAC2, RALGAPA1, RASSF3, RBM47, RBMS2, RBP4, RDH11, RECK, REEP3, RFFL, RFX5, RHBDL2, RHOB, RHOC, RITA1, RMI1, RNASE4, RNASEH2C, RNF114, RNF115, RNF31, RNF34,
RNGTT, RORC, RPE, RPH3AL, RPP25, RRAGA, RRBP1, RRM2, RRP36, RSAD1, RTL8C, RTN4, S100A1, S100A10, S100A11, S100A13, S100A6, SAA2, SAA4, SAR1B, SC5D, SCARA3, SCARB2, SCART1, SCD,
SCFD1, SCGB1D1, SCGN, SCIMP, SCML1, SCNN1A, SCPEP1, SDC1, SDC4, SDCBP, SDHA, SDHC, SDR39U1, SEC13, SEC23A, SEC24A, SEC31A, SEMA3B, SEMA3G, SERF2, SERHL2, SERINC2, SERPINA4, SERPINA6, SERPINB9,
SERPINF2, SERPING1, SERPINI1, SESTD1, SFT2D2, SFXN3, SFXN5, SGCB, SGK3, SH3BGRL, SH3D19, SHBG, SHISA5, SHTN1, SIAE, SIRT2, SKAP2, SLAIN2, SLC12A4, SLC13A3, SLC16A13, SLC19A3, SLC25A1, SLC25A10, SLC25A11,
SLC25A15, SLC25A18, SLC25A20, SLC25A23, SLC25A24, SLC25A35, SLC25A45, SLC26A2, SLC26A5, SLC26A6, SLC29A1, SLC2A12, SLC2A6, SLC35B3, SLC38A12, SLC38A4, SLC38A6, SLC39A4, SLC40A1, SLC41A2, SLC45A3, SLC48A1, SLC4A11, SLC51B, SLC5A9,
SLC66A3, SLC68A1, SLC6A11, SLCO4C1, SMARCA1, SMCO3, SMG6, SMIM10L2B, SNAI3, SNAPC3, SNRPN, SNX18, SNX21, SNX27, SNX6, SOAT1, SOAT2, SOD1, SOD2, SORD, SOX4, SOX5, SPART, SPATA20, SPRYD4,
SPRYD7, SPTAN1, SQLE, SQOR, SQSTM1, SREBF2, SRP54, STARD4, STAT2, STBD1, STK26, STK38, STOM, STRADB, STRN3, STX7, SUCLG2, SULT1A1, SULT1A2, SULT1A3, SULT1C4, SULT1E1, SULT2A1, SUMO2, SUOX,
SURF4, SUSD2, SWAP70, SYCP2, SYNE4, SYNGAP1, SYP, SYT7, TACC2, TAF13, TAGLN2, TAGLN3, TALDO1, TAMALIN, TAOK2, TAPBP, TAX1BP3, TBC1D8B, TBK1, TCEAL8, TCEAL9, TCTA, TDP2, TDRD7, TEP1,
TET1, TEX19, TFE3, TGM2, THEM6, TICAM1, TIMM8B, TIMP2, TINAG, TINF2, TIPE3, TK1, TKFC, TLCD1, TLDC2, TM7SF2, TM9SF1, TMBIM1, TMCC1, TMED3, TMEM135, TMEM139, TMEM144, TMEM14A, TMEM151A,
TMEM184B, TMEM205, TMEM214, TMEM219, TMEM256, TMEM278, TMEM37, TMEM41B, TMEM53, TMEM63B, TMEM97, TMEM98, TMOD3, TMPRSS15, TMPRSS9, TMSB10, TMT1A, TMT1B, TNFAIP1, TNFAIP3, TNFRSF1A, TNFSF9, TNIP1, TNNI3, TOB1,
TOMM40L, TOX4, TP53I3, TP53INP2, TPCN1, TPM3, TPM4, TPMT, TPRG1, TRAK1, TRAK2, TRAPPC1, TRAPPC6B, TRAPPC9, TRIM15, TRIM24, TRIM26, TRIM29, TRIM3, TRIM31, TRIM69, TRPV2, TSC22D1, TSKU, TSLIG3A,
TSPAN13, TSPAN14, TSPYL1, TSTD1, TTBK1, TTC39A, TTC39B, TTPA, TTR, TUBA1A, TUBA1B, TUBA1C, TUBA4A, TUBB, TUBB2A, TUBB2B, TUBB3, TUBB6, TUSC3, TXN2, TXNIP, UBD, UBL4A, UFD1, UGDH,
UGT1A1, UGT2B10, UGT2B11, UHRF1, UMAD1, UPK3A, UPK3B, UQCRC1, USP18, USP27X, USP48, UXS1, VAMP8, VASP, VAT1, VCP, VDAC1, VDAC3, VIL1, VNN1, VNN2, VPS26B, VPS52, VPS72, VSIR,
VSNL1, VWA7, WBP2, WDR1, WNK4, WNT5B, WSB2, XPNPEP2, XYLB, YIF1A, YWHAB, YWHAG, YWHAZ, ZC3H12A, ZC3H12D, ZC3HAV1, ZCCHC17, ZCCHC24, ZFP36, ZFP36L1, ZFYVE21, ZHX3, ZKSCAN3, ZNF18, ZNF185,
ZNF280A, ZNF438, ZNF462, ZNF483, ZNF652, ZNF83, ZNF883

Decreased expression (990):
SLC25A38, AXIN2, SLC25A6, ARHGEF7, LGR5, DHPS, FAF1, CDKN2AIP, AGAP1, LSM14A, SSRP1, RPL18A, IQCB1, CSNK2A2, FURIN, ATF4, VSIG2, LYN, ADIPOR1, CELA3B, FAM216A, RAP1GAP2, FAU, EIF3L, HGFAC,
GOLGA8A, KCNMB3, MBTD1, PROM1, CPSF7, TCP11L2, SEC61A1, RAB24, RAB4A, EIF3D, ISCU, FYCO1, ARID3A, MALT1, RPS8, TLE1, UBALD2, USP6NL, DHRS3, SLC25A37, FOXJ3, PLIN5, FBXO41, HERPUD1, TRMU,
UGGT1, MUTYH, NOTUM, ABCE1, ZC3H8, ZKSCAN1, ARID5B, ZNF697, CARS1, CHADL, RPLP1, PARD3B, CRKL, BTF3L4, KCNC3, ZC3H6, TCF12, PDIK1L, NR2F6, ZNF853, SLC25A48, FGF13, RPL8, AACS, RAD9A,
ARHGEF35, RB1CC1, B4GALNT4, FAM89B, ECSIT, ZC3H11A, FKBP4, CERS1, METAP1, THG1L, SEC11A, CHTOP, CALR, QRICH2, XPOT, KLF3, PHF21A, RRP1B, EIF1B, LONP1, FBH1, FNBP4, ATOSA, GALNT3, ARIH1,
IL15RA, MRPL43, SCAP, SPPL3, EEF2, NOA1, RPL30, MARF1, SPATC1L, KIAA2013, TASOR2, ABITRAM, GYG1, PPM1L, GTPBP6, SELENOK, ADGRL2, CPED1, CDV3, ARAF, MTURN, SEC11C, FOXK2, LDLRAD3, RETREG2,
COMMD3-BMI1, SPCS3, ZSCAN25, DNAJA3, REXO4, PYCARD, LOC102724560, ADAMTSL2, UBXN1, CCSAP, UNC93B1, RBM5, EXOSC5, TOP2B, ATXN7L3, RNF157, EIF3E, PHF10, POLR2D, RPLP0, PDE3A, ALPK2, PEX12, RPS20, DOC2B,
WWC2, CRLF1, PPARGC1A, EIF4EBP1, NXN, NUDT16L1, ADCY1, MAP3K20, STRA6, TMEM201, CD55, STK24, SPINK1, SPIRE1, PRKRA, TMEM43, AKIRIN2, MAX, AZGP1, SMIM26, BMP4, HABP4, ST6GALNAC4, CEP57, P2RX1,
PROSER2, RCOR2, TAF1D, CASC3, DMWD, PTGFRN, DGKQ, TMX1, SLC38A9, CTDSP2, MANF, TCEA1, FGFR3, RNF187, BHLHA15, AKNA, CLDN15, PDIA4, FBXW7, JADE3, ZDHHC5, LARS1, YRDC, TRIB3, PIGN,
DMPK, UCK2, RBMX, GCDH, TMPRSS3, FAM13B, CCPG1, PTCH1, MTHFD2, ARHGAP35, ERRFI1, MRPL13, KCNH8, AFTPH, SRPK2, XPO5, IPO5, ZBED5, STK4, RACK1, MNX1, ARFGEF3, AFF2, SAT2, HNRNPH1,
TRIM28, SNX5, TRAM1, MPST, NFIL3, DPH2, RPL6, CPSF4, DMKN, DEK, SEL1L, TINAGL1, SND1, MEX3A, ESRP2, IGF2, L3MBTL4, DVL1, METTL22, HOMER2, CNKSR3, PCID2, FAM76B, PHF2, ATN1,
CBX6, CCND2, NR2F1, FN3K, NPM3, RFNG, LETMD1, ANKRA2, PPP1R26, CTXND1, IFRD1, FUNDC2, ADGRG1, S1PR1, WASF2, RPS5, SOCS1, NANOS1, LARP6, ZNF689, TARS1, FRAT1, ST6GALNAC6, NUAK1, TLE5,
TMEM217B, ENKD1, TIMM9, TP53, RPS25, GTPBP2, TOPBP1, EPC1, SH3BP4, SCN1A, RPS19, PDS5A, SARS1, PLPP3, MXI1, COG3, RANGRF, ADRA2C, FBLL1, BCL2L13, JMJD1C, HNRNPH3, USP36, TMED10, SLC7A2,
DYNC2H1, CABLES1, U2AF2, UTP15, SLC25A32, RSL24D1, HSPA13, RPL3, CXXC5, AP1AR, NRTN, SET, GHITM, ZBED3, PTPRU, ZNF507, AGO2, SLC7A5, RAPGEFL1, CMTM4, SCNN1D, VWF, CCDC163, TFEB, SLC25A36,
WARS1, GPR108, ZNF33B, DNAH17, PCBP2, PDIA2, CBX4, SVOPL, RPS18, TRIAP1, AHCY, SMIM13, PKDCC, PLCB1, SERPINE2, IFRD2, SIGLEC9, B4GALT3, RPS23, PYGO1, TMEM147, SDC2, TTLL12, COL16A1, RPL10A,
RPL14, SYVN1, VPS9D1, TOMM20, YY1, FBXW5, HSPA9, CMTM8, PABPC4, RPS17, PCDHGB2, UBE2C, GPN2, GRK6, PRMT1, ANP32B, INTS15, APOL6, RAB20, MSRA, IFFO2, KRCC1, AK2, MAOA, IGFBP1,
ZNF598, EIF2D, DAZAP1, NR5A1, RHOBTB3, UBE4B, ARHGAP10, COG8, GLIS2, ZNF787, ARHGAP24, PGPEP1, GAS7, DDOST, IFNGR1, EIF2A, FAM174C, ITIH5, SMOX, RPL35, RPSA, HSCB, PHYKPL, KXD1, KLHDC7B,
TBCB, COL4A5, DENND4B, SLCO1B3, B4GALNT3, SSC4D, PSMG2, MDH2, RPL23A, ASPSCR1, COPZ1, PHB2, FBXO21, CEBPG, SF1, CEP20, NPW, BPIFB2, ARHGAP32, ISM1, SRPRB, SNU13, DOK6, ELK4, SIGLEC15,
NLE1, CASD1, PDCD2, YARS1, QTRT1, HOXD1, PPP2R5E, MMP1, GPC4, WDTC1, CEMIP, ATP10A, CYBRD1, RPS11, ZNF608, GNAQ, PPM1G, TOX3, SFXN4, SLC35F2, ZNF146, EPB41L4B, NPIPA2, NPNT, CNOT3,
RUNX1, BTN3A3, GPR75-ASB3, UBA2, KDM7A, SDHAF1, RYBP, LYRM4, FGFR2, ALCAM, FARSA, SLC39A5, DDX19B, PUS7, DNAJB11, CHST14, TRMT13, MAMDC4, RPL27A, ETV4, METAP1D, LRFN4, IDH3A, NOP14, GID8,
ERO1B, MCUB, B3GALT6, MACROH2A2, TIGD2, RPL17-C18orf32, TMEM229B, PTPN12, PTHLH, EIF2S3, MYBBP1A, ARMC12, AIMP1, SLC5A6, RPL19, GET4, CHRM3, POLE3, PROC, PRKCSH, PIK3R1, DNAJB9, TTYH1, ZNF496, MAP4K4,
GOLPH3, NADK, MARK4, OCLN, CIZ1, ZBTB7C, IRX3, ATAD1, RASL10B, MTDH, DIRAS1, SYNJ2, PPIE, RYK, EEF1D, VAPA, PHC2, STK32C, PURA, STK11IP, C4BPB, RRP12, CA5B, ADSS1, ABL1,
PRPF38B, SOS1, COX19, LOC102724652, EBPL, EEF1B2, ANKS3, COXFA4L2, CRELD2, ATMIN, KDM6A, SLC22A3, FNTA, STRN4, NR1H4, LZTS2, SEC63, RPL13A, RNF220, YTHDF1, CCNL2, ZBTB44, TMEM192, NMNAT3, MRRF,
ZNF597, TOP1MT, CDK6, TMEM185B, UBE2D3, POLR3E, ERI3, RGMB, CCDC86, SCRIB, RPL5, METTL9, EEF1G, EIF3F, USP34, RPL29, PABPC1, PTBP1, GATAD2B, SIRPA, UTP4, SLC16A7, RARRES2, RPL21, TFAP4,
GOLGA8B, BRD10, RPS12, CNOT10, DKC1, POU2AF3, DCLK2, RPS16, RPS3, SLC39A10, SLC39A3, MIIP, GARRE1, VPS51, CYB5R5, E2F5, MMS19, FZD6, PPP4R3A, LTAP1, ATG13, NEO1, FBXO17, ZNF561, NOB1,
RWDD2B, TMEM51, PLAGL1, RNASEH2B, SRCIN1, NCAPD2, GRB10, BEST1, IL1RN, IRF2BP2, ERGIC3, RHBDF2, PSD4, ZNF621, BMF, MTMR4, NRP2, PDIA6, SKI, SETDB1, ELP2, MYO10, CEP95, RPL9, TUT4,
POLR1H, PRKAB2, SPARC, TESK1, MERTK, ADM2, SENP6, UGP2, CGGBP1, TNFRSF11A, SOBP, IGFLR1, ZNF664, R3HDM1, ELP5, TAS2R10, DCAF10, TNFRSF10D, SLC43A1, APEX1, COL26A1, TUG1, RPS15A, ZNF513, AIMP2,
MAZ, FOXO1, DCAF16, PMM1, DSC3, RHBDD1, TNFRSF19, SHMT2, USP1, NRP1, CNOT7, SYNE3, RPRD1A, DPP10, PHC1, JTB, ARNT2, C9orf85, EIF1, TLK2, RALGPS2, TBC1D3L, ZNF446, DTX3, MBNL3,
SLC12A9, MBTPS1, LRPPRC, HNRNPLL, TXLNG, RCC2, RPS9, LARGE2, OSER1, ZNF202, NEK7, SPRED1, YTHDC1, FOXH1, DUS1L, RBMS1, ZNF385B, NKD1, AMIGO1, DUS3L, RPL41, DSG1, TOGARAM1, TTC17, CTDSP1,
RPL7, FRAT2, GRWD1, DPEP3, NDUFA11, RALA, TSEN15, KPNA5, MTHFD1L, CRACR2B, TRMT61A, GPR83, TWNK, SLC41A3, LRRC2, PROSER1, BZW2, NINL, SETDB2, RPL11, MTR, EVA1A, FOXN3, DPH1, RFX3,
RPL15, NOP53, MARS1, TRIB2, WDR45, RPS27A, DLX6, CCDC59, CSKMT, STK39, SEC62, PTPRB, N4BP2L1, PABPC1L, URM1, VWA3A, POLR1D, SERPINA10, CLASRP, CLPTM1L, PRDM11, ARHGEF2, GZMM, RCC1, LDLRAD1,
LMAN2L, CLEC2L, DDX49, CARMIL2, TMEM120A, FZD5, GOLGA8Q, PIH1D1, ZNF503, CNTNAP1, TATDN1, RPS10, RPS14, CCNB1IP1, NTMT2, CXXC1, TMX2, ST3GAL1, BNIP2, KAT2A, BTG1, ZRANB2, GNG7, HOOK2, SIM2,
CANX, MTG1, SLC16A1, AOPEP, NUDT4, IKZF5, HMGA2, CAMLG, BCKDHA, ZNRF2, MAP2K7, ABLIM1, ELL2, DYRK1B, ZFAND1, MAP2K2, TUFM, RPL28, VDAC2, VARS1, RUVBL1, RABGEF1, IMPDH2, RPL27, USF2,
ZFX, MMACHC, HSP90B1, SLC38A5, ERP44, MED13L, GLIS3, ZNF331, GDF7, GNA14, FAM241A, SYF2, TET2, MAF1, KHDC4, ABCC11, NSD2, COL4A6, DOK7, ENC1, WDR43, CDCA7L, UBE2Q1, SEPHS1, KYAT3,
MAP2K5, THOC5, RSL1D1, FUBP1, SSR4, PPP2R2C, RCE1, SIPA1L1, CCNG1, VEGFA, MAT2A, DENND11, IRS1, BNIP3L, CTDNEP1, KIAA1549, TCF7L1, RPL35A, ESRRA, PITX1, RPS3A, RIMS3, RNF44, HNF1B, EDA,
ENTR1, E2F4, EEF1A1, H1-0, IMP4, PACC1, MOSMO, DPH5, ASB13, FAM171A1, QSER1, ZNF276, RCN1, RPS13, SLC7A1, IRF2BPL, PCNP, COLGALT2, TPT1, SLC2A1, GTF3C3, SLC25A29, TSEN54, ZMYM4, GOLGA6L9,
FGFR1, BOD1, KANK1, SLC25A21, QARS1, SFSWAP, MIB2, PARD3, EPCAM, HYOU1, EMX1, LEFTY2, EOLA2, SERBP1, HSPA5, ATIC, DNAJC10, PPM1H, JAGN1, CIRBP, TMEM184A, ARL4A, PDIA3, DUSP14, DCTD,
LHFPL3, BCAT1, FKBP11, ADISSP, RPL12, TMEM268, CWC25, DDTL, CCNDBP1, WAC, AMMECR1L, ZFAND2B, PDE9A, PUM2, HSD17B11, HLCS, SLC1A5, YBX3, FGFR4, ORM1, HBP1, SLC38A10, ZNF776, RPL32, DPAGT1,
DYM, NAP1L1, RPS2, PPP4R3B, RBM15B, STRIT1, RPS6, HNRNPA1, HID1, ABCG5, PRPSAP1, SBF1, INPP5K, SLC25A3, RPL4, SETD5, WDR45B, SLC7A10, YJU2B, ZNF346, EPC2, AXIN1, RPL18, SLC17A2, KIAA1614,
SNORC, NAGS, TDG, RPLP2, RPL7A, CLCN7, PMPCB, EIF3K, NSD3, TXNDC11, ZNF581, SPRY1, AEN, RPL22, SELENOH, PCNX3, ZNF48, ZNF655, ABCD4, GDNF, NAT10, LMTK1, MFSD2B, MRPL10, B3GALNT2,
UGT2A3, RPS7, WWC3, DNAJC3, WDR27, BEAN1, CHMP4C, MTFR1L, MAMSTR, YY1AP1, FBL, TTBK2, ANKH, GTF2IRD1, MAL2

Study: GSE242555
Link: https://rummageo.com/term-search?q=GSE242555
